Candesartan-1300 mg/kg in CMC-Rat-Kidney-1d
Rattus norvegicus, Enrichr library DrugMatrix

Set type: genes differentially expressed in rat or human cells and tissues after a compound
Resource: https://ntp.niehs.nih.gov/drugmatrix/

Up-regulated or higher (335):
Abcb6 Abi3bp Acaa2 Acat1 Actl6a Actr6 Adhfe1 Adora3 Afg3l2 Aldh6a1 Ankrd13c Anp32a Anxa1 Arf4 Arl1 Arl6 Arl6ip5 Atp5f1c Atp5mc2 Atp5mc3 Atp5pb Atp5po Atp6v0b Atraid B3GNT1
Babam2 Bckdhb Bdh2 Bkgd Bnip3l Bri3 Brk1 Bud31 Bzw1 Bzw2 C18h18orf32 C1galt1c1 C1h11orf58 C5h1orf210 Calm3 Calml4 Ccdc12 Ccl6 Ccn2 Cdc50a Cdh1 Cdk11bl1 Cdo1 Cela1 Cggbp1
Chmp5 Chst10 Churc1 Ciao2a Ciao2b Cib1 Clk4 Cltc Cmbl Cmc1 Cmpk1 Col6a3 Commd6 Coprs Cops4 Cox14 Cox7b Cpa3 Cpeb4 Cpt1a Creld2 Cryz Cstb Ctla2a Ctsh
Cul3 Ddx27 Decr1 Dlg1 Dnaja2 Dnajc15 Dnpep Dpyd Dusp11 Dusp7 Eef1b2 Eif2s1 Eif2s2 Eif3h Eif4a1 Eif4e Eif5 Erlin1 Etf1 Fahd2a Fam180a Fbln5 Fcf1 Fgf9 Fmc1
Fmnl2 Fn3k Fth1 Fundc1 Fxyd2 G3bp2 Gclc Gdi2 Gemin6 Glod5 Glul Gnpnat1 Gpx8 Grpel1 Gstp1 Gtf2h5 Gucy1b2 Hadh Hddc2 Hdhd2 Hdip1 HIAT1 Hikeshi Hopx Hpgd
Hprt1 Hsbp1 Hsd17b10 Hspe1 Hypk Inhbe Itm2c Itpa Ivns1abp Kcna2 Kgd4 Khk Klk1b3 Kmt2c Krcc1 Krt7 Lamtor2 Ldhal1 Lmbrd1 LOC103690178 LOC302085 LOC494529 LOC690109 Lrrc42 Lsm14a
Ltap1 Maged2 Mcrip2 Mdh2 Med21 Memo1 Mgmt Minpp1 Mmp11 Mmp2 Mrpl15 Mrpl16 Mrpl21 Mrpl28 Mrpl32 Mrpl41 Mrpl43 Mrpl53 Mrpl9 Mrps11 Mrps23 Mrps28 Mrps33 Mrps35 Mrps7
Msrb1 Mtx2 Nae1 Nap1l4 Nat8f3 Naxd Ndufa5 Ndufb11 Ndufb8 Nedd8 Nfe2l2 Cbfb Nifk Nit2 Nlgn2 Nme1 Nrep Nsmce1 Nudt16l1 Olfml1 Pacsin2 Park7 Pbld1 Pdcd2 Pdcd6ip
Pex39 Pfdn1 Pfdn5 Pgcka1 Phb2 Phpt1 Plac8 Plpbp Plpp5 Pop5 Popdc2 Ppcs Ppp1cb Ppp1r1a Prpsap2 Psma5 Psma6 Psmb3 Psmb4 Psmb7 Psme1 Ptcd3 Rab17 Rab29 Rab5if
Ran Rarres2 Rbp1 Rdm1 Ren RGD1561181 Rhoa Rhoc Rnaset2 Rnf19a Rnf7 Rnls Rpl10 Rpl10a Rpl12 Rpl23 Rpl32 Rpl35a Rpl39 Rpp14 Rps11 Rps15 Rps17 Rps19 Rps20
Rps6 Rps8 Rpsa RT1-Da Rufy1 S100a16 S100a4 Sar1b Scoc Sec11a Sec23b Selenof Selenoh Selenow Sephs2 Sfr1 Skic8 Slc25a33 Slc25a4 Slc2a5 Slco1a8 Smim26 Smim7 Snrnp27 Sod2
Ssr2 St3gal6 Tacr1 Taf11 Tagln Tagln2 Tbca Tbce Tceal8 Tceal9 Tfam Tgoln2 Timm10 Timm23 Timm8a1 Tm9sf2 Tmed10 Tmed7 Tmem126a Tmem147 Tmem14c Tmem208 Tmem252 Tmem256 Tmem50a
Tmlhe Tnfrsf12a Tprkb Trappc13 Trappc2 Tsc22d3 Tsku Ttc1 Txn1 Txndc12 Tyro3 Tyrobp Uba2 Ube2b Ube2e2 Ubl3 Ubxn6 Ugdh UGT1A6 Uqcc2 Uqcrh Urod Use1 Uxt Vegfa
Vps29 Vps51 Washc3 Wdr11 Wtap Xpo1 Yrdc Zc3h15-ps3 Zfand6 Zfp36l2

Down-regulated or lower (265):
Aadat, Abhd14b, Acadm, Acadvl, Acox1, Acsm2, Acss2, Acta2, Acy1, Agpat1, Agxt2, Ak3, Akr1a1, Akr1b1, Akr7a3, Amfr, Anapc5, Anxa5, Ap2m1, Apcs, Apoe, Apoo, Arl2bp, Aspg, Atad3a,
Atp1b1, Atp5f1a, Atp5f1d, Atp5mc1, Atp6ap2, Atp6v0e2, Atp6v1a, Bckdk, Bsg, Btf3, C1qbp, Ca2, Calb1, Camk2n1, Cbs, Cbx6, Ccdc47, Cd63, Cdipt, Ces1c, Cfl1, Chchd3, Ciapin1, Cisd1, Cisd3,
Cnpy3, Coa5, Comt, Copb2, Cops9, Copz1, Cotl1, Cox5a, Crat, Cryab, Crym, Csrp1, Ctdsp1, Cubn, Cuta, Cx3cl1, Cxxc5, Cyb5a, Cycs, Cyp2e1, Dctn5, Dcxr, Ddc, Defb1, Degs1,
Dek, Dio1, Dmgdh, Dnajc3, Dpp4, Dpp7, Dusp3, Echs1, Eci3, Eef2, Egf, Emc3, Entpd4, Epcam, Ephx2, Erp29, Espn, Ethe1, Ezr, Faap24, Fah, Fam120a, Fbp1, Fbxw11, Fh,
Fmo1, Fmo3, Furin, G0s2, G6pc1, Gabarap, Gamt, Gatm, Gclm, Glb1, Gpx3, Grhpr, Gstt3, Guk1, Hao2, Hbs1l, Hcfc1r1, Hk1, Hmga2, Hnrnpk, Hpn, Hsd11b2, Hspa5, Iah1, Ibsp,
Idh3g, Igfbp5, Immt, Ip6k1, Irf2bpl, Isyna1, Kank1, Kiaa1191, Kmt2b, Lamp1, Lamtor1, Ldhb, Ldhd, Lrp2, Lrpap1, Mbd3, Med25, Mgat4b, Mpnd, Mpp1, Mpst, Mrfap1, Mrps16, Mtarc2, Myh9,
Ndrg1, Ndufb10, Ndufb7, Ndufs7, Ndufv2, Nherf1, Nisch, Nit1, Nme2, Nop53, Nudt4, Osgin1, Oxa1l, P4hb, Pacc1, Pah, Pck1, Pdia3, Pdk2, Pgam1, Pgk1, Pgrmc2, Plau, Plekhb2, Plpp2,
Pmm2, Pmpca, Pnrc1, Ppp1cc, Ppp1r18, Ppp2cb, Ppp2r1b, Prelid1, Prodh2, Prph, Psma1, Psma4, Psmd4, PTHR1, Pts, Pttg1ip, Rab11b, Rab11fip5, Raly, Rap1gap, Rbpms2, Rida, Rnasek, Rpl29, Rpl6,
Rraga, Rtl8a, Samm50, Sat2, Sdcbp, Sdhb, Selenbp1, Selenop, Septin4, Serping1, Sert1, Sgta, Slc22a12, Slc22a2, Slc25a10, Slc25a3, Slc25a30, Slc27a2, Slc29a3, Slc38a2, Slc3a1, Slc3a2, Slc4a4, Slc6a8, Smad5,
Smpd1, Snw1, Sod1, Sostdc1, Spp2, Sptbn1, Srsf5, Stmn1, Suclg1, Sumo3, Sypl1, Taldo1, Tff3, Tgm2, Thnsl2, Tln1, Tmbim6, Tmem51, Tpcn1, Tpm4, Tpt1, Trappc6a, Trim28, Tsc22d1, Tst,
Tuba1b, Uap1l1, Umod, Upb1, Vps25, Wbp2, Wdfy1, Wdr1, Wsb2, Xpo7, Xylb, Ybx1, Ypel3, Zfp219, Zfp36l1
